Organism: Homo sapiens
Source: Enrichr library L1000 Kinase and GPCR Perturbations
Set type: genes differentially expressed after knockdown, knockout, mutation or overexpression of the named gene
Resource: https://clue.io/

Up-regulated or higher (300):
AANAT, ABCA4, ABCD1, ABHD10, ABO, ACKR5, ADAM7, ADCY10, ADRA1A, ADRA1D, AGBL3, AKAP11, ALDOAP2, AMBN, AMELY, ANKRD53, AP2A2, AP4E1, APEX2, AQP6, ARHGAP28, ARSB, ASIP, ATG3, ATG5,
ATP11A, ATPAF2, AVPR1A, AVPR2, AZGP1P1, BARX1, BPNT1, BRSK2, BTBD7, BTF3P11, CASS4, CCDC121, CCDC57, CCDC87, CDKL5, CHRNA2, CLEC4M, CLUL1, CNR2, COL19A1, CRISP1, CRX, CRYBA1, CTAGE11P, CTCF,
CWF19L1, CYSLTR1, CYTH3, DCAF15, DCAKD, DCLK2, DELEC1, DEXI, DGCR6L, DIPK2B, DLG1, DNAJC28, DNASE2, DR1, DSTYK, DTNB, DTX3, E2F2, EDA, EFNA2, EGOT, EIF1B, ELAC2, ELK1, ELOA2,
ELP6, EMX1, EPM2A, ERC2-IT1, F12, FBXW10B, FETUB, FGF22, FGF8, FLJ21369, FNDC11, FOXL1, FTL, GABRQ, GABRR1, GADD45GIP1, GAS8-AS1, GBX2, GH2, GHSR, GJA9, GLRA1, GOLIM4, GPR12, GPR50,
GRIN2D, GRIP1, GTPBP1, GUCA2B, H1-1, H2AC15, H2BC15, H2BC3, HAPLN2, HCG9, HCRTR1, HLCS, HNRNPA3P1, HOXA6, HOXB8, HOXD12, HPS6, HR44, HRH2, HTATSF1, HTR4, HTR7, ID2B, IDH1, IFNA6,
IFNW1, IL12RB1, IL16, IL2, IMPG2, INE1, INSL5, IRF5, JAK3, KAT2A, KATNBL1, KCNH1, KCNH6, KIF25-AS1, KIR3DS1, KLHL35, KLK14, KLK15, KRT8, LARP7, LIMD1, LIMS3, LOC100287483, LOC57399, LRRC19,
LRTM1, LY6G6E, MAP3K19, MAPK11, MC1R, MC2R, MC3R, MELTF, MIP, MKRN7P, MPL, MPPED1, MSI1, MUSK, MYEF2, MYH13, MYO7B, NCBP1, NDUFAF5, NECTIN1, NEUROG2, NEUROG3, NF2, NGB, NOVA2,
NPPC, NPVF, NRL, NT5M, NUDT7, NUP54, OCA2, OR10C1, OR10H1, OR2F1, OSGIN2, P2RY4, PARVB, PAX2, PBOV1, PCDH11X, PCDHGA1, PCYT1B, PDE6A, PDX1, PHC3, PHF2, PIK3R4, PKD2L2, PKNOX1,
PLA2G2F, PLSCR2, PMS2P4, POLDIP3, POU3F4, PPFIA2, PPIL6, PPP5C, PRDM9, PRKACG, PRO2964, PRORP, PTPN9, PTPRB, PVT1, QTGAL, RAB30, RAD21L1, RARB, RBBP9, RCVRN, RDH8, RFX3, RGR, RHEB,
RHOC, RIC8B, RIMS2, RIPPLY3, RPAIN, RPL24, RPN1, RPS16, RPS2P45, RPS3A, RPS6, S100G, SARDH, SDHB, SEC14L3, SEMA3D, SENP3, SERGEF, SHANK1, SLC14A2, SLC22A7, SLC24A1, SLC25A30, SLC45A2, SLC52A1,
SLC67A1-AS, SLC8A1, SLC9A3, SMAD4, SMCP, SNRNP40, SNTB1, SNTB2, SPAG11A, SPAM1, SPATA31C2, SSTR5, STAU2, SYDE1, TACR1, TBX1, TBX5, TCN2, TDRD3, TEX13B, TFCP2L1, THAP3, TIGD6, TIMM50, TLX3,
TNP2, TOR1AIP1, TRIM48, TRPA1, TSPY1, TSSK2, UGP2, UMPS, USB1, VAC14, VAV2, WAS, WNT6, ZC2HC1C, ZIC4, ZNF362, ZNF440, ZNF442, ZNF549, ZNF613, ZNF614, ZNF749, ZPR1P1, ZSCAN2, ZXDB

Down-regulated or lower (300):
RAE1 AKAP3 GARNL3 KCNAB3 TAS2R16 TMEM115 ZBP1 GOLGA6A RPL17 CHST8 CCDC33 ZNF384 LFNG SGSM3 IFNA16 RPL13 B3GALT1 MGAT3 AAR2 GPR162 NPR2 RPS14 MAK LOC100505960 AMBRA1
NELFA TAP2 JMJD6 NOS1 ATP1B4 TRPC3 RPL23 CTRB2 TRAV8-3 IQSEC2 PCDHGB5 PHLDB1 SPO11 SEMA6C PI4K2A OR5I1 OGFR FLJ20712 CPLX2 PAK1 TBC1D22A ADAM5 MRPL20 IGHMBP2 SPTBN4
LOC100130741 PPP1R3A BLTP1 CERNA1 URB1 RPL11 ST7L SRC TCL6 NDRG3 DISC1 UCP1 YBX3 SCN2B KIAA1654 COG2 CRHR1 TM9SF3 SYNPO2L NSUN7 IFNA14 TRPV5 GAB1 MAPK8IP3 ERICH1
DNAJB12 ANP32CP ADAMTS7 SCAND2P CADM3 NEK1 USP49 TBX4 ZNF550 KRT32 CNTN5 AOC2 OR7A10 IBTK ERP29 RPL31 C6orf47 MAP4 GNAT3 LOC80054 PRY TNR A4GALT NACA4P SNRNP200
SNTG2 NPHS1 LYZL6 XIST EPB41L4A ANGPTL7 SYN2 DOC2B CHRM2 CAPN11 TTC38 PSMC5 KMT2A GPR173 PSG1 KRT84 COLQ KIRREL1 CABP5 TXNRD2 APBB2 TFE3 DKFZP434C153 SLC9A8 RPS9
FOXN3-AS2 ARFGEF2 SCLY ATF7 UBAP1 MEAK7 CTNNBL1 CHD7 MS4A5 SGCD GPX5 MED16 DPY19L1P1 CREBBP UQCC1 FAM66D CHRD OR1E1 EEA1 B3GNT4 NTN3 CTBP1 TRIM15 PHF24 KNL1
SCN10A ASIC4 GATA4 DLK2 RACK1 CDK5RAP1 HAP1 DDX27 HOXA3 ESS2 SOCS3 VDAC1 FLJ42627 RPL15 MAPK8IP2 TBX21 RPL22 NDUFA2 PCDHB17P TAS2R8 ZKSCAN8 S1PR2 HCG4B CCIN RNF40
PPEF2 TAS2R4 HRH4 ARHGEF12 NF1 ITGB1 KRTAP4-7 BRF1 GAGE1 CIRBP CATSPERB BRAP ATP5PD GADD45A ACBD3 HCN4 ATXN8OS ASXL1 VPS33A SRCAP ADAM12 INF2 UTP3 SIX5 SNW1
MEF2D RPL13A PRKN PRX DNAAF5 PHF8 N4BP2L2-IT2 SLC28A2 RPL28 LINC01711 PTTG2 MAB21L4 KRTAP1-3 NPY6RP SCTR SLC35H1 FARP2 NPHP1 EDF1 ZNF335 AGTPBP1 HPCAL4 CEP250 RPL4 LUZP4
UBA52 SPIN2A EBF2 SLC4A5 GOLGA2 TBL2 USP53 BUD31 ZNF80 MIF GP6 SART1 HNRNPUL2 CLTA PRKAA2 ZFP64 PKM SGTA EPB41L5 JPH2 EIF6 OR7C1 TPT1 RPL3 PPIP5K1
PRKAG1 GLRB INSL6 STK38 LOC100127886 PSORS1C1 ACTR2 DDX1 BTF3 SFSWAP RBM19 WDR46 ZBTB7A SUPT6H SHOX ACRV1 HAND2 FRMPD4 RPL34 CSRP1 PDPK1 ATG4B ASIC3 MMP24 PPIA
VAMP7 POFUT2 TRIO TMPRSS15 MKRN2 EVX1 SH3GL1 RPL18 IFNA21 TTC13 BRINP2 BAIAP2L2 FLRT1 PLXNA2 DENND4B RUNX2 TUBA1B FGF23 PRO2012 LMAN1L RALGAPB EIF3F CLSTN3 HUWE1 DGCR2

Set: BUB1 knockdown 96h MCF7
